# 28d ENA

Organism: Rattus norvegicus
Source: Enrichr library TG GATES 2020
Set type: genes differentially expressed in rat or human cells and tissues after a compound
Resource: https://toxico.nibiohn.go.jp/english/

Genes (51):
- Acot2 (acyl-CoA thioesterase 2)
- Acot3 (acyl-CoA thioesterase 3)
- Acot4 (acyl-CoA thioesterase 4)
- Acsf2 (acyl-CoA synthetase family member 2)
- Aldh1a7 (aldehyde dehydrogenase family 1, subfamily A7)
- Apoa4 (apolipoprotein A4)
- Tat (tyrosine aminotransferase)
- Baiap2l1 (BAR/IMD domain containing adaptor protein 2 like 1)
- Ca2 (carbonic anhydrase 2)
- Ca3 (carbonic anhydrase 3)
- Cav2 (caveolin 2)
- Cdh17 (cadherin 17)
- Cdkn1a (cyclin-dependent kinase inhibitor 1A)
- Cemip2 (cell migration inducing hyaluronidase 2)
- Chek1 (checkpoint kinase 1)
- Cks2 (CDC28 protein kinase regulatory subunit 2)
- Cmc1 (C-x(9)-C motif containing 1)
- Cotl1 (coactosin-like F-actin binding protein 1)
- Cxadr (CXADR cell adhesion molecule)
- Cyp4a1 (cytochrome P450, family 4, subfamily a, polypeptide 1)
- Dpp6 (dipeptidyl peptidase like 6)
- Dusp1 (dual specificity phosphatase 1)
- Elapor1 (endosome-lysosome associated apoptosis and autophagy regulator 1)
- Elovl6 (ELOVL fatty acid elongase 6)
- Fmo5 (flavin containing dimethylaniline monoxygenase 5)
- Foxh1 (forkhead box H1)
- Gsta3 (glutathione S-transferase alpha 3)
- Hspb1 (heat shock protein family B (small) member 1)
- Idnk (Idnk, gluconokinase)
- Irx1 (iroquois homeobox 1)
- Jund (JunD proto-oncogene, AP-1 transcription factor subunit)
- L3hypdh (trans-L-3-hydroxyproline dehydratase)
- Nox4 (NADPH oxidase 4)
- Omd (osteomodulin)
- Pabpn1 (poly(A) binding protein, nuclear 1)
- Pdk4 (pyruvate dehydrogenase kinase 4)
- Pira2 (paired-Ig-like receptor A2)
- Plxnb1 (plexin B1)
- Pmepa1 (prostate transmembrane protein, androgen induced 1)
- Prtg (protogenin)
- Rchy1 (ring finger and CHY zinc finger domain containing 1)
- Rnf169 (ring finger protein 169)
- Sds (serine dehydratase)
- Slc13a3 (solute carrier family 13 member 3)
- Slc22a25 (solute carrier family 22, member 25)
- Slc25a25 (solute carrier family 25 member 25)
- Tent5c (terminal nucleotidyltransferase 5C)
- Tmem150c (transmembrane protein 150C)
- Ugt2b34l1 (UDP glucuronosyltransferase 2 family, polypeptide B34 like 1)
- Vbp1 (VHL binding protein 1)
- Vps13c (vacuolar protein sorting 13 homolog C)
